Organism: Homo sapiens
Source: Enrichr library LINCS L1000 Chem Pert
Set type: genes differentially expressed after treatment with a drug or compound
Resource: https://clue.io/

Up-regulated or higher (42):
ADCY2, ADH5, AMOT, ANXA7, APMAP, ARFIP2, ARNT2, ASB4, ASRGL1, ATP13A1, ATP2B1, ATP2C1, C2CD5, CCL25, CCNC, CCND2, CD33, CDC14B, CDH3, CETN1, DHPS, EI24, ENPP1, FBXL12, FBXO9,
FRMPD1, GATA4, GGCX, GYS1, HLA-DRA, IL6ST, LAGE3, MSX1, NEU2, RAC2, TGFB2, TMEM230, TRIM13, UBQLN2, VAPB, ZNF821, ZNF83

Down-regulated or lower (43):
DIP2A, GPRASP3, EIF4EBP1, IFNA2, ANXA11, ACAT1, EIF1AX, SPDL1, ITPK1, CNOT4, NRF1, PTK2, COL11A2, ETF1, CDC20, CENPS, EPB41L2, DRAM1, ARID5B, CYP1A1, FAM50A, EIF5A, DUSP7, BHMT2, EHD1,
ARMH3, SGCB, MATR3, ATP2A3, CLEC7A, ANO10, MMP1, CYBB, FOXG1, TLE1, LMO4, CNPY2, AP3S2, AOAH, FAM149A, ATXN7L1, EED, HLA-B

Gene list: CPC006 THP1 6H-cay10618-10.0
